FOXA1 (DataSet_03_082)
Homo sapiens, KnockTF

Method: differential expression after knockdown or knockout of a transcription factor or cofactor; direction is not given

Most changed genes, in the source's order (500):
S100A9, S100A8, FXYD4, KRT13, ANXA1, ASCL1, LCN2, SPDEF, ABCA1, AKR1C3, ATP6V1B1, HMOX1, DDIT4, H4C8, LOXL4, GPNMB, QPRT, KCNK12, VTCN1, FOS, TFF1, HEY2, PTGES, CDCA5, H2AC18,
AURKB, PAPSS2, MALL, H2AC6, GINS2, UGT1A6, CITED2, KLK6, CAV1, SPRR3, H2BC8, TRIP13, KIFC1, LYN, BTG1, RIPPLY3, SACK1D, TK1, SLC31A2, PBK, CCNA2, FBXO32, S100A4, IFITM1, PCP4,
KAT2B, CYP24A1, PTTG3P, PTTG1, STARD10, PMP22, CDCA3, TROAP, H2AC19, CDT1, CCNB2, ID3, CDKN3, OAS2, CYP1B1, DDIT3, POLA2, MELK, CKS1B, THBS3, DNAJB9, UBE2T, AURKA, KRT17, KIF2C,
MSMB, IGFBP4, CDC20, PRC1, ELAPOR1, DHRS2, CEP55, XBP1, SC5D, TOP2A, FOXO4, SLC11A2, SLC39A6, NCAPG2, FANCI, ALDH1A3, NCAPG, DLGAP5, CBX5, H4C3, SLC39A2, SERPINA3, NUSAP1, PPP1R3C, CRABP2,
ATAD2, IFITM3, THRSP, STC1, CDCA8, ERMP1, ASF1B, MAP3K1, CENPA, PRICKLE2, KIF20A, RRM2, H2BC21, ISG15, SYTL4, DCLK1, S100P, GABARAPL1, BUB1, CA2, RAD51AP1, RHPN2, PRIM1, UPK2, CTSH,
FAM178B, ACOX2, MXD4, PRR11, COL5A1, PSAP, ASS1, PLK4, COL4A5, LMCD1, KRT15, CENPM, CLIC3, TYMS, IDH1, IFI27, SPDL1, CCNB1, CHEK1, HCP5, NFE2L1, RPRM, POLE2, PHF19, TTK,
HMGB2, AKR1C4, BTG2, RACGAP1, HJURP, PLA2G10, ASPM, MCM5, DNAJC9, SHISA2, SPC24, SUMF1, E2F2, H2AC20, MCM2, TNFRSF21, SGO1, RFC4, ERP27, FEN1, PLK1, MX1, USP18, TACC3, HOXA5,
KIF20B, YPEL5, IFIT3, MND1, ERRFI1, CCNF, TPX2, YBX2, LMNB1, CENPK, HMMR, SLC2A10, MORN2, ELF3, H1-2, ZNF185, H3C10, CYP1A1, MICB, FANCG, RUSC1, AOX1, POLQ, SUV39H1, TFPI,
NFIL3, E2F7, CKAP2L, RNASEH2A, BIRC5, TCHHL1, ENC1, KIF11, HSPB8, KIF14, KLHL24, STRA6, ANLN, EPB41L4A-AS1, DSCC1, CENPL, GINS3, UBE2C, ANXA8, RRM1, SLC15A3, TP53INP1, GBP2, RHOBTB3, BGN,
SEMA4C, CAV2, EPHX1, KLK8, MAP1LC3B, RPL39L, PRICKLE1, MIR21, MAOB, CENPE, TIMELESS, BARD1, TGFBR2, KIF4A, UCP2, GLRX, NUDT1, ENPP5, RET, AMTN, CAMK2N1, RAB30, RAB15, CENPN, IFITM2,
CHAF1B, PKMYT1, TRIM2, UBL3, OIP5, MYO6, MCUB, PARP1, ACKR2, NDC80, LAMC1, MT1F, LHX2, MCM10, H2AC8, CDH26, STIL, DNAAF1, MDC1, MT1A, GMNN, GTSE1, CDCA2, RPA3, MAN1A1,
AKIRIN2, CYB5R1, TGFBI, F12, PAQR4, H2BC5, INHBB, RAB9A, DEPDC1B, GSTK1, CKS2, EEIG2, GPRC5A, NEMP1, PLXDC2, CENPU, DARS2, RANBP1, FTH1, ECT2, SHPK, CBR3, ST3GAL4, VIPR1, YPEL2,
H3C4, ZFP36L1, HIPK2, ACTA2, MAD2L1, H3C7, ICAM3, MCM6, RND3, CTSD, SAT1, BST2, H4C5, DCDC2, TUBB4B, AGR2, H1-0, MCM7, IFI6, CEACAM6, TBC1D31, TTF2, RAD54L, EBP, BLM,
RDX, HAUS8, KNTC1, MT2A, DENND5B, RGS16, SMAD6, RFC3, DNASE1L2, FOXA1, TUBB, DSN1, MASTL, MCM3, CAPS, H2AZ1, IRS1, NRCAM, FAM89B, CDK2, GPR68, NKD2, LYAR, CCND3, NUP205,
PCSK1N, GINS4, SULF2, SH3YL1, FOXM1, BRI3, PREX1, CDC25C, WDR54, S100A7, PCMTD1, TIPIN, CENPF, PPP1R15A, RBPMS2, KPNA2, HECW2, GRN, NR2C2AP, SPC25, LOC154761, KDELR3, SGK1, RXRA, LHX4,
TSC22D2, DHRS3, ZNF689, TNFSF10, NCAPD2, SNCG, DNAJC22, NQO1, CDH3, PLA2G3, MGST3, CAT, CDCA4, SIVA1, H2BC12, PLK2, MYC, TINCR, SUSD2, MCM4, HERC5, PPIH, MPZL2, TKT, VRK1,
PRNP, CHPT1, EXOSC9, LMNB2, CEP78, UGDH, KRT16, H2AC21, RFWD3, KLF9, TH, GPD1L, PEPD, LOC338758, ITGAV, CAPN9, IRX4, ITGB3BP, CMPK2, PSRC1, BCL2L12, IFIT1, FTL, STXBP5, NUP107,
GNS, ST3GAL5, SLC44A1, CLCN7, SUSD3, ZWINT, ZYX, KIF23, PODXL, GGH, HSPA14, KLF13, KLK5, TSPAN10, DTNA, BASP1, S100A11, MKNK2, PABPC4, CREB3L4, SLC2A4RG, UHRF1, BRI3BP, ANO6, TUBG1,
XRCC3, LYPD3, ID2, PIK3R2, STC2, MMD, CEACAM5, TUFT1, CTSA, ALDH3B1, LOC646214, SPAG9, PINK1, SSPOP, BAMBI, SCARB1, PSG4, TMEM106C, PLSCR1, KIF1A, POLA1, MT1X, TFF3, TMC4, PTPRK,
LHFPL2, TBL1X, PTGR1, CBLB, ABCC2, SLC6A6, RB1CC1, MAP6D1, CENPQ, ESPL1, DNPEP, EFNA1, TM7SF2, TAF5, SAC3D1, NEK2, PBX1, AMOT, CCNG2, MFSD1, GPSM2, FAM110B, ATOSA, PARP9, GDF15
